# Norethindrone-75 mg/kg in Corn Oil-Rat-Liver-5d

Organism: Rattus norvegicus
Source: Enrichr library DrugMatrix
Set type: genes differentially expressed in rat or human cells and tissues after a compound
Resource: https://ntp.niehs.nih.gov/drugmatrix/

Up-regulated or higher (330):
Acaa1b, Acaa2, Acadl, Acads, Acadvl, Acat1, Acbd6, Acsl4, Acsm2, Adamts1, Adgre5, Adi1, Adtrp, Auh, Agt, Akr1c14, Alas1, Amfr, Anapc11, Ankrd13c, Apoa1, Apoa2, Apoe, Apoo, Armc10,
Arpc1a, As3mt, Atp5f1a, Atp5f1c, Atp5f1d, Atp5mc1, Atp5mf, Atp5pb, Atp5po, Atp6v0b, Atp6v1c1, Babam2, Bckdhb, Bdh2, Bri3, Bsg, Btf3, Btf3l4, Btg2, Bud31, Bzw1, C10h5orf15, C18h18orf32, C1galt1c1, Camk1,
Ccdc126, Ccs, Cct2, Cd36, Cd63, Cd74, Cdc50a, Cdc50b, Cdo1, CES5, Churc1, Cidea, Cinp, Cited4, Clpx, Clybl, Cmbl, Cnn3, Coq3, Cox14, Cox19, Cox7b, Cpa1, Crat, Crot,
Csgalnact2, Cstb, Cyp2c6, Cyp3a9, Decr1, Dgat2, Dnajc15, Dnpep, Dph3, Ebpl, Eci3, Eef1b2, Eef1e1, Ehhadh, Eif2s1, Eif2s2, Eif3g, Eif3h, Eif5, Elovl1, Enc1, Ephx1, Ephx2, Etfb, Ets2,
Fabp1, Fabp2, Fahd2a, Fam162a, Fam98a, Fem1b, Fkbp11, Fmc1, Fuca1, G6pc1, Gadd45gip1, Gc, Glrx3, Glyatl2, Grpel1, Gsta3, Hacl1, Hadhb, Hdip1, Hmgn1, Hprt1, Hsd17b10, Hsd17b2, Hspa8, Hspe1,
Ibsp, Inmt, Insig2, Itpa, Kmo, Lactb2, Lamtor2, Ldha, Ldhal1, Lifr, Lmbrd1, Lmcd1, Ltap1, Mcrip2, Mecr, Memo1, Mfsd2a, Mgmt, Mgst1, Mphosph8, Mrpl11, Mrpl15, Mrpl16, Mrpl17, Mrpl18,
Mrpl21, Mrpl28, Mrpl30, Mrpl32, Mrpl41, Mrpl42, Mrpl45, Mrpl50, Mrpl9, Mrps14, Mrps23, Mrps28, Mrps30, Mrps35, Mrps7, Msrb1, Mterf4, Mtx2, Napa, Naxd, Naxe, Ncln, Ndufa3, Ndufa5, Ndufb11,
Ndufb5, Ndufb7, Ndufb8, Ndufs6, Ndufv2, Nedd8, Net1, Nfe2l2, Nifk, Nme1, Nme2, Nop9, Npm1, Nr0b2, Nsa2, Nsun2, Ntmt1, Nudt4, Nudt7, Orm1, Osbpl9, Park7, Pck1, Pdcd2, Pdcd6ip,
Pdk4, Pemt, Perp, Pex11a, Pfdn1, Pfdn5, Pfkfb1, Pfkl, Pgcka1, Phb2, Phpt1, Plaat3, Pnpla2, Pon1, Pop5, Ppa1, Ppcs, Ppp1r3c, Prdx4, Prlr, Psma4, Psma5, Psma6, Psmb3, Psmb4,
Psmb7, Psmd6, Ptcd3, Pxmp2, Pxmp4, Rab11a, Rab29, Rab5if, Rack1, Ran, Rbbp7, Rbis, Rbp1, Reep6, Retsat, RGD1561181, RGD1563521, Rheb, Rnaset2, Rnf7, Rpl10, Rpl10a, Rpl12, Rpl13a, Rpl21,
Rpl23, Rpl29, Rpl32, Rpl35a, Rpl39, Rpl6, Rpp14, Rps10, Rps11, Rps15, Rps17, Rps19, Rps20, Rps3a, Rps5, Rps6, Rps7-ps20, Rps8, Rpsa, Rsl1d1, RT1-Da, S100a16, S100g, Sar1b, Sds,
Selenof, Selenoh, Selenow, Skic8, Slc25a25, Slc25a30, Slc40a1, Slc5a1, Smad5, Smim26, Snrnp25, Snrpel1, Snw1, Sod1, St3gal6, Sub1, Sult1b1, Sult2a1, Tars1, Tbca, Tcp1, Tfam, Timcc, Timm10, Timm10b,
Timm8a1, Tmem11, Tmem126a, Tmem147, Tmem14c, Tmem256, Tnfrsf9, Tpsb2, Trap1, Tsku, Ttc1, Txn1, Txndc12, Ubxn6, Ugp2, UGT1A6, Uqcc2, Uqcrc2, Uqcrh, Urod, Use1, Usp3, Uxt, Vdac3, Vegfa,
Washc3, Yars1, Zfand6, Zfp354a, Zfp36l2

Down-regulated or lower (270):
Mlycd Selenbp1 Alb Pttg1ip Cela1 Bkgd Srsf11 Cyp3a23-3a1 HSD3B Tmem205 Ugt2b15 Alas2 Pdia3 Pigr Upb1 Gstm1 Tst C1qa Gldc Nit1 Nr1h4 Stat2 Sigmar1 Cldn3 Cpb2
Spcs3 Lrp1 Copz1 RGD1565889 Amacr Proc Fth1 Gnmt Ang Cyp2c11 C3 Mgat4b Tmed9 Shmt2 Atp5mc3 Ccdc47 C1s Ugdh Lypla1 Stard10 RGD1565157 Pdia5 Mpnd Nherf1 Abcc2
Snx3 Slc25a10 Pbld1 Fgb Pabir1 Canx Slc22a1 Nrep Tent2 Slc2a2 Hadh Gk Nt5e Slco1a1 Ftcd Aox1 Nipsnap1 Plpp3 Ctsc Mtarc1 Ak3 Cbs Dstn Selenop F5
Lcat Gck Itih4 Popdc2 Tram1 Sparc Vkorc1 Os9 Avpr1a Abcc6 Pdia4 Apcs Stat3 Col18a1 Rida Tmbim6 Rnase4 Smim14 Gnpnat1 Myh9 Idi1 Scarb1 Hp SULT1C1 Glul
LOC685548 Gjb1 Fabp7 Furin Lipc Mat1a Sult1e1 Echdc1 Abi1 Sec22b Dnajc3 Msmo1 Dpyd Ppif Dpys Cyp1a2 Glod5 Scp2 Gstt3 Serpind1 Akr1d1 Copa Gbe1 Fads2 Anp32e
Slc27a2 Prodh2 Lamp2 Pah Aldh3a2 Uso1 Apoa5 Isca2 Slco2b1 Comt Slc38a3 Arap1 Pmvk Sc5d Npc2 Rarres2 Prodh1 Srsf5 Cyp7a1 Csad C9 Abcb11 Notch2 Fcna Ces1c
Dcxr Mtarc2 Pgrmc1 Fetub Srd5a1 Hsd17b6 C4bpb Acox2 Tat Csrp1 C1qb Cyp2a2 Tpt1 Slc10a1 Mpc1 Baat Mpst Mbl1 Serpina3m Ece1 Spp2 Slc19a2 Atp5mc2 Slc22a18 LOC120101643
Vtn Ninj1 P4hb Slc22a7 Gls2 Cyp4f6 Gamt Azgp1 C1qc Slc66a2 Fads1 Adh1c Ndufb10 Cxxc5 Cpn1 Tmem176a Nlgn2 Hsd3b7 Nedd4 Tmem97 Khk Serping1 Tm4sf4 Cp Rcl1
Serp1 Serpina11 C13h1orf115 S100a9 Prph Acox1 Tubb4b Gclc Pgap6 Nsdhl Tmed2 Tacr1 Cyb5a Cfi Gda Gsta2 Itm2c Osgin1 Itih3 RGD1309362 Cd302 Stmp1 Maob Cdh1 Cd14
Dhtkd1 Map2k5 Ebp Mrps5 Asic3 Cyp3a18 Pnp Alad Rmnd5a Tsc22d1 Dio1 Stac3 Slc6a13 Gucy1b2 Hrg Cth Serpina3n Sumo3 Mrfap1 F10 Serpina10 Prdx1 Vdac2 Copb2 Plg
Il1rap Adss2 C4bpa Smpd1 Cyp2e1 Sult1a1 Ghdc Pecr Pyroxd2 Ca3 LOC100125365 Nnt Prg2 Ppp4r3a Cideb Acly Ddc Acp2 Hspa5 Serpina3c
